# CPC002 HCC515 24H-kb-r7943 mesylate-10.0

Organism: Homo sapiens
Source: Enrichr library LINCS L1000 Chem Pert
Set type: genes differentially expressed after treatment with a drug or compound
Resource: https://clue.io/

Up-regulated or higher (72):
ABL1, ACO2, ACP1, ANKRD12, ARHGAP28, ARMH3, B4GALT3, BATF, BET1, BTF3, CA12, CACYBP, CALM1, CASQ2, CBFA2T2, CBLL1, CD81, CDK2, CDS2, CFAP45, CGREF1, CHD3, CHRDL1, CIZ1, CLASP2,
CLCN7, CLN3, CLPX, CLTA, COL1A1, CPNE1, CR2, CRB1, CRISP1, CRISP3, CRK, DLGAP1, DLGAP4, DNAJC9, DSG2, ELAVL1, ELP4, EP300, EP400, EPPK1, EPRS1, ETS2, FRS2, FSCN1, FXYD5,
GATD3, GHR, GINS2, GMNN, GNB5, GPR12, GPR161, GTF2H3, HAT1, HEG1, HUS1, IPPK, KBTBD11, KLHL27, LMF2, NAXD, NOTCH1, RNH1, RPL39L, SF3B4, SPP1, TRIM13

Down-regulated or lower (36):
- CALM1 (calmodulin 1)
- BICD1 (BICD cargo adaptor 1)
- HAVCR1 (hepatitis A virus cellular receptor 1)
- H2AC6 (H2A clustered histone 6)
- TRAM2 (translocation associated membrane protein 2)
- IPO7 (importin 7)
- MAPK13 (mitogen-activated protein kinase 13)
- KIF22 (kinesin family member 22)
- NOLC1 (nucleolar and coiled-body phosphoprotein 1)
- IPO9 (importin 9)
- ABCF2 (ATP binding cassette subfamily F member 2)
- TCERG1 (transcription elongation regulator 1)
- CENPS (centromere protein S)
- CACNA1A (calcium voltage-gated channel subunit alpha1 A)
- GATA3 (GATA binding protein 3)
- CDV3 (CDV3 homolog)
- KNG1 (kininogen 1)
- ACTR5 (actin related protein 5)
- PPIA (peptidylprolyl isomerase A)
- AHCYL2 (adenosylhomocysteinase like 2)
- DUSP26 (dual specificity phosphatase 26)
- PHC1 (polyhomeotic homolog 1)
- ITPR1 (inositol 1,4,5-trisphosphate receptor type 1)
- CEP85 (centrosomal protein 85)
- CD164 (CD164 molecule)
- FAM50A (family with sequence similarity 50 member A)
- ADARB1 (adenosine deaminase RNA specific B1)
- CEP290 (centrosomal protein 290)
- CACNA1I (calcium voltage-gated channel subunit alpha1 I)
- ASS1 (argininosuccinate synthase 1)
- IL27RA (interleukin 27 receptor subunit alpha)
- DTNA (dystrobrevin alpha)
- KAT7 (lysine acetyltransferase 7)
- DDX17 (DEAD-box helicase 17)
- SEC63 (SEC63 protein translocation regulator)
- ZNF821 (zinc finger protein 821)
